# apratoxin A 6326668 human GSE2742 sample 3067

Organism: Homo sapiens
Source: Enrichr library Drug Perturbations from GEO
Set type: genes differentially expressed after treatment with a drug or compound
Resource: http://www.ncbi.nlm.nih.gov/geo/

Up-regulated or higher (245):
MT1HL1 LYZ MRPL3 SEM1 NOP10 RPS7 CD63 TIMP1 DDIT4 NACA RPS24 TXN CACNG4 COPZ1 HSPA8 LOC728825 UBE2C HAUS2 ZNHIT3 LSM3 HINT1 DDX6 PSMA3 HCFC1 ATP5ME
CKS2 PDLIM1 ERH MYL12A DOLPP1 COX6B1 S100P DYNLRB1 NDUFB3 ATP5MC3 ATP5MF PER1 HSPA1B MIR1244-3 DNAJA1 NACA4P RPL39 SNRPF COX17 IPO7 SOD1 SPCS1 EIF3H RPL36A FAM162A
HMGB2 RPL9 UFD1 PSMB3 RPSA ATF4 TMSB10 BOLA2 HSPH1 SUMO4 POLR2G LRRC8D RPL28 MT1X HNRNPA1 EEF1B2 MT2A S100A6 PTMA GLO1 EEF1D TIMM10 SLC38A2 RPL14 CHAC1
EPCAM ATP5MG OLA1 PSMB2 ATP5F1B RPL27 RPL26 SNRPC RPL19 MRPL24 ZNF232 NHP2 NDUFS6 C11ORF48 RTRAF SUMO2 NDUFB1 MAD2L1 TOMM7 HSPA1A RPL23 UQCR11 RBBP7 PKMYT1 DSTN
RPS27 PSMG2 RPS3 CTSA SGK2 FAT1 COX8A PHC2 RPL6 YTHDF2 RPL36 RPL41 UQCR10 RPS25 PSMB6 RPL38 NDUFAB1 RPLP1 B2M RPL30 ENOPH1 NDUFS5 ORC6 CETN2 DPM1
RPS21 NFE2L2 H4C3 MRPS33 RPS14 FTH1P5 RPL34 ATP5IF1 MORF4L2 RHEB DNAJB1 CTCFL KCNA6 WNT11 UQCRB S100A10 RPS27A RPS27L RPL27A SEC61G RPL36AL SNRPD2 CSTB TMA7 H2AZ1
SSR4 SDCBP H3P6 HERPUD1 TSC22D1 NDUFB4 CS RPL37 UQCRQ CDKN3 SLC3A2 TMEM258 MRPS17 MIF BICDL1 COX6C RPL35A RAN RPS15A SH3BGRL3 BTF3 MT1H POLR2L SEC61B ISG15
RPS26 S100A11 UBC ZNF706 COX4I1 IFNA17 RPS13 COX7C RTN4 HSP90AA1 TOMM6 NDUFC2 RPL11 RPL37A SNRPE HMGN2 NDUFB6 SEC11A LDHA EBNA1BP2 NDUFB2 UBQLN4 RPL18 RPS14P3 RPS3A
VDAC2 DCTPP1 EDF1 MYL12B RPL21 MORF4L1 ATP5F1E RPL35 RAD23B BAG3 RPL24 RPS23 NSA2 POLR1D PRDX1 SELENOW TSPAN8 HSPE1 COX5A RPL22 RPL5 EEF1A1P9 RAD51AP1 CKS1B HIGD2A
RPS8 MTHFD2 TPT1 UQCRH POMP FABP5 MT1E DYNLL1 LOC100505584 COX5B CHPF PPA1 SERF2 DIABLO TNS2 RPS17 CNTNAP1 NDUFC1 RPS20 ALG5

Down-regulated or lower (355):
SERBP1, SNRPA, SLC25A3, CRIP2, VPS35, MGAT4B, PCBP1, PABPC1, CANX, PRMT1, TPI1, EIF4H, AKR1B10, NPLOC4, PITPNB, KLF5, EFNB2, POLR2E, TALDO1, MAPK6, ARL6IP1, RNASET2, TOMM40, TNIP2, CALU,
ATP6V0D1, DDX5, RPS2, PSMC3, IGFBP6, E2F4, TNFRSF21, PDIA4, CD55, SMS, PPP1CA, ATP2A2, YBX1P2, MAP2K1, NFE2L3, NME1-NME2, MYC, SYNGR2, RCC1L, RIPK4, DYSF, MISP, TMED9, TUBB4B, IER3,
QARS, MARCKSL1, BMP4, TKT, JTB, IMPDH2, DDX21, MTCH1, HGS, RBM47, AATF, CHCHD2, SRM, ZBED5, ADRM1, STIP1, EEF2, PTGES2, CNBP, CAB39, AHCY, AKR1C2, SLC2A4RG, SINHCAF, GPI,
TMBIM6, GNAS, EIF5A, NUCLEOLIN, KARS1, HLA-C, UQCRC1, POLD1, KDM1A, ALDH1A1, SHC1, TUBB3, ELAVL1, AP2M1, TJP2, RHOD, MCM2, DPH5, GPX4, ZNF611, REPIN1, LRRC59, ACTG1, SLC25A1, NDUFV1,
NUDC, TM4SF4, HSPA5, CAMK2N1, CSNK1D, TNFRSF12A, CLDN4, YBX1, LPCAT1, AGRN, MRPL23, TM4SF1, CCT7, VCP, ECI1, EIF4A2, UBE2M, SETP4, MRGBP, SDHA, ANXA2P2, EZR, KRT19, ENC1, RPS15,
ANXA2, RNH1, NFE2L1, CYFIP1, CLIC1, IMP4, ATP6V0C, PARP1, RPL3, TSPAN1, TMEM9B, RRM2, IRF3, DNAJC9, GCLM, DEK, GNB2, MSN, NPTN, TPD52L2, CDK2AP1, PFN1, ALDOA, KCNS1, VAPA,
PSMD3, SDHAP1, SF3B2, PDIA6, RAP1B, RAD21, MCM7, ENO1, KRT8, HMGA1, DSCAM, BATF, VIPR2, HK1, GDI2, ID1, HSPD1, SRSF2, HSP90B1, RPS4X, CORO1C, ARPC1B, TUBB, XPO1, CREG1,
PLEC, UGT1A8, PSME3, ARF1, PSMD8, DDOST, PPP4C, VPS51, STK24, CAPZB, BRD2, TARDBP, AP3S1, SSRP1, TRAP1, ODC1, TUBA1C, IRAK1, PTP4A2, UGT1A10, CD9, LAD1, CAPNS1, PUF60, NOMO2,
PDE6G, PTBP1, PRDM8, EIF3B, CACNA1H, HNRNPU, RAB5IF, EIF4A1, WDR1, DKK1, CRYZ, IMP3, UBE2S, LOC440434, SNRNP70, P4HB, UBA1, TRIAP1, ATP5F1C, ADAM15, RPL8, SERPINB7, DDX39B, IER2, ACTN4,
EIF3E, CCT3, CBFB, HDLBP, RBM39, FEN1, CALM2, PPIA, P2RX2, BSG, BZW2, RPL13, SORD, UGT1A4, UBE2NL, CYBA, HNRNPAB, PPIB, ADAP1, DNAAF5, MTHFD1, SPMAP2, RPL4, SS18, NPM1,
SPINT1, SLC25A22, PTGES3, PLOD3, SLC67A1, CANT1, NOP53, EEF1G, ACTB, POTEKP, PKP3, LGALS3BP, TSPAN3, SLC7A5, MALL, MATR3, SLC12A2, NPIPB5, ATP5PD, KDELR2, TAF10, MYH9, CUL3, ADAMTS13, RACGAP1,
SDF4, CFL1, TUBA1B, SUPT16H, SFN, PTDSS1, PNRC2, RPS28, AKR1C1, RPN1, GPRC5A, PABPC4, TUFM, YTHDF1, ACTR3, KRT18, RUVBL2, MCM3, GCNT3, GPAA1, STARD7, ZNF207, RPL10, ATP1B1, PPDPF,
RAC1, RBM42, NQO1, H3-3B, ANXA5, CLPTM1, LY6E, RPN2, RPL13A, G6PD, EIF3CL, PPP2CA, SPINT2, RLIM, INAVA, CD59, RASSF7, CCT2, EIF4G1, AP2S1, PGRMC1, PIEZO1, RORC, PSAP, COLGALT1,
CCNB1, RPS18, WDR12, TPX2, IMPA2, CYC1, KLK10, HPCAL1, SRSF1, TUBA3C, SEMA3C, LRP8, PDIA3, PYGB, CAPRIN1, FOXA1, CDK4, LAMP1, YWHAZ, HHLA1, INPP1, SH3D19, PGAM1, RPS29, HNRNPM,
TXNRD1, FTH1, HDGF, PTTG1, TFDP1

Study: GSE2742
